Gene set: GW 3965
Species: Homo sapiens
Database: Enrichr library Proteomics Drug Atlas 2023
Set type: proteins whose abundance changes after treatment with a compound
Resource: https://www.nature.com/articles/s41587-022-01539-0

Up-regulated or higher (146):
- RHOBTB3 (Rho related BTB domain containing 3)
- CEBPB (CCAAT enhancer binding protein beta)
- PRELID3B (PRELI domain containing 3B)
- VAPA (VAMP associated protein A)
- MCL1 (MCL1 apoptosis regulator, BCL2 family member)
- CHPF2 (chondroitin polymerizing factor 2)
- FDFT1 (farnesyl-diphosphate farnesyltransferase 1)
- ATF6 (activating transcription factor 6)
- RNF138 (ring finger protein 138)
- KLHL8 (kelch like family member 8)
- YIF1B (Yip1 interacting factor homolog B, membrane trafficking protein)
- TIPE1 (TNF alpha induced protein 8 like 1)
- SREBF1 (sterol regulatory element binding transcription factor 1)
- TMEM87B (transmembrane protein 87B)
- ZNF22 (zinc finger protein 22)
- ZSWIM9 (zinc finger SWIM-type containing 9)
- PIGH (phosphatidylinositol glycan anchor biosynthesis class H)
- PPT1 (palmitoyl-protein thioesterase 1)
- CABLES1 (Cdk5 and Abl enzyme substrate 1)
- DHRS1 (dehydrogenase/reductase 1)
- RPS27A (ribosomal protein S27a)
- DPYD (dihydropyrimidine dehydrogenase)
- ACAA2 (acetyl-CoA acyltransferase 2)
- BHLHE40 (basic helix-loop-helix family member e40)
- MRPS14 (mitochondrial ribosomal protein S14)
- ELAC1 (elaC ribonuclease Z 1)
- AURKAIP1 (aurora kinase A interacting protein 1)
- HIF1A (hypoxia inducible factor 1 subunit alpha)
- CCN1 (cellular communication network factor 1)
- LPIN1 (lipin 1)
- RCHY1 (ring finger and CHY zinc finger domain containing 1)
- MIGA2 (mitoguardin 2)
- NAT9 (N-acetyltransferase 9)
- ZNF672 (zinc finger protein 672)
- TMEM259 (transmembrane protein 259)
- ZDHHC12 (zDHHC palmitoyltransferase 12)
- CES3 (carboxylesterase 3)
- MAP3K6 (mitogen-activated protein kinase kinase kinase 6)
- TRIB3 (tribbles pseudokinase 3)
- TMEM184A (transmembrane protein 184A)
- TADA2A (transcriptional adaptor 2A)
- CDK14 (cyclin dependent kinase 14)
- PSMG3 (proteasome assembly chaperone 3)
- GRK5 (G protein-coupled receptor kinase 5)
- CAB39L (calcium binding protein 39 like)
- TMEM39B (transmembrane protein 39B)
- CPT1A (carnitine palmitoyltransferase 1A)
- ODC1 (ornithine decarboxylase 1)
- DHCR7 (7-dehydrocholesterol reductase)
- PTP4A2 (protein tyrosine phosphatase 4A2)
- PUM1 (pumilio RNA binding family member 1)
- ACSL3 (acyl-CoA synthetase long chain family member 3)
- TRERF1 (transcriptional regulating factor 1)
- PLIN2 (perilipin 2)
- LPCAT3 (lysophosphatidylcholine acyltransferase 3)
- SLC6A9 (solute carrier family 6 member 9)
- SLC25A14 (solute carrier family 25 member 14)
- CLUH (CLUH binding protein of NUMT mRNA)
- COQ10B (coenzyme Q10B)
- MT1X (metallothionein 1X)
- ABLIM3 (actin binding LIM protein family member 3)
- KCNAB2 (potassium voltage-gated channel subfamily A regulatory beta subunit 2)
- CSGALNACT2 (chondroitin sulfate N-acetylgalactosaminyltransferase 2)
- ANGPTL4 (angiopoietin like 4)
- MRPL57 (mitochondrial ribosomal protein L57)
- B4GALT3 (beta-1,4-galactosyltransferase 3)
- PDSS1 (decaprenyl diphosphate synthase subunit 1)
- TSEN15 (tRNA splicing endonuclease subunit 15)
- PRELID1 (PRELI domain containing 1)
- TBC1D25 (TBC1 domain family member 25)
- SPOPL (speckle type BTB/POZ protein like)
- MLX (MAX dimerization protein MLX)
- ENPP5 (ectonucleotide pyrophosphatase/phosphodiesterase family member 5)
- GRPEL2 (GrpE like 2, mitochondrial)
- ISL2 (ISL LIM homeobox 2)
- PCGF1 (polycomb group ring finger 1)
- WDFY2 (WD repeat and FYVE domain containing 2)
- PES1 (pescadillo ribosomal biogenesis factor 1)
- HSPG2 (heparan sulfate proteoglycan 2)
- HMCN1 (hemicentin 1)
- MT1E (metallothionein 1E)
- ACTBL2 (actin beta like 2)
- TECR (trans-2,3-enoyl-CoA reductase)
- SLC7A11 (solute carrier family 7 member 11)
- TSLIG3C (tRNA splicing ligase complex subunit 3C)
- HFE (homeostatic iron regulator)
- CASP2 (caspase 2)
- SLC35F2 (solute carrier family 35 member F2)
- RASSF3 (Ras association domain family member 3)
- DYRK2 (dual specificity tyrosine phosphorylation regulated kinase 2)
- OSGIN1 (oxidative stress induced growth inhibitor 1)
- LYSMD2 (LysM domain containing 2)
- H1-0 (H1.0 linker histone)
- BMP4 (bone morphogenetic protein 4)
- TMEM135 (transmembrane protein 135)
- NR1H2 (nuclear receptor subfamily 1 group H member 2)
- ZNF319 (zinc finger protein 319)
- HNRNPK (heterogeneous nuclear ribonucleoprotein K)
- SCD (stearoyl-CoA desaturase)
- ZNF76 (zinc finger protein 76)
- REEP4 (receptor accessory protein 4)
- PIM1 (Pim-1 proto-oncogene, serine/threonine kinase)
- PTDSS1 (phosphatidylserine synthase 1)
- INPP5J (inositol polyphosphate-5-phosphatase J)
- IER2 (immediate early response 2)
- NEMP2 (nuclear envelope integral membrane protein 2)
- CHPF (chondroitin polymerizing factor)
- TIMM8B (translocase of inner mitochondrial membrane 8 homolog B)
- PRSS12 (serine protease 12)
- MYNN (myoneurin)
- DRC4 (dynein regulatory complex subunit 4)
- AKNA (AT-hook transcription factor)
- SLF2 (SMC5/6 complex localization factor 2)
- SLC35B3 (solute carrier family 35 member B3)
- RUFY3 (RUN and FYVE domain containing 3)
- MID1IP1 (MID1 interacting protein 1)
- CEBPZOS (CEBPZ opposite strand)
- MRPS11 (mitochondrial ribosomal protein S11)
- GAS6 (growth arrest specific 6)
- ENO1 (enolase 1)
- PIGX (phosphatidylinositol glycan anchor biosynthesis class X)
- TSPAN5 (tetraspanin 5)
- MAP3K5 (mitogen-activated protein kinase kinase kinase 5)
- MED22 (mediator complex subunit 22)
- ATF6B (activating transcription factor 6 beta)
- KDELR1 (KDEL endoplasmic reticulum protein retention receptor 1)
- NFATC3 (nuclear factor of activated T cells 3)
- GFOD1 (Gfo/Idh/MocA-like oxidoreductase domain containing 1)
- RARA (retinoic acid receptor alpha)
- SLC25A20 (solute carrier family 25 member 20)
- ARHGAP22 (Rho GTPase activating protein 22)
- MRPS18A (mitochondrial ribosomal protein S18A)
- IFRD1 (interferon related developmental regulator 1)
- H1-2 (H1.2 linker histone, cluster member)
- ITGB3BP (integrin subunit beta 3 binding protein)
- SMG9 (SMG9 nonsense mediated mRNA decay factor)
- PCSK9 (proprotein convertase subtilisin/kexin type 9)
- DDIT4 (DNA damage inducible transcript 4)
- LRRC7 (leucine rich repeat containing 7)
- ASNS (asparagine synthetase (glutamine-hydrolyzing))
- MRPL16 (mitochondrial ribosomal protein L16)
- RNF166 (ring finger protein 166)
- FGF2 (fibroblast growth factor 2)
- HECA (HECA ribonucleoprotein granule regulator)
- SLC22A5 (solute carrier family 22 member 5)
- NEIL3 (nei like DNA glycosylase 3)

Down-regulated or lower (143):
- CDC25A (cell division cycle 25A)
- PDLIM3 (PDZ and LIM domain 3)
- BAG4 (BAG cochaperone 4)
- MAGEF1 (MAGE family member F1)
- ALPK3 (alpha kinase 3)
- TPM1 (tropomyosin 1)
- ARG2 (arginase 2)
- FEZ2 (fasciculation and elongation protein zeta 2)
- CDA (cytidine deaminase)
- PTMA (prothymosin alpha)
- MXRA7 (matrix remodeling associated 7)
- CLNS1A (chloride nucleotide-sensitive channel 1A)
- FKBPL (FKBP prolyl isomerase like)
- DISP2 (dispatched RND transporter family member 2)
- BLOC1S2 (biogenesis of lysosomal organelles complex 1 subunit 2)
- AMDHD1 (amidohydrolase domain containing 1)
- WTAP (WT1 associated protein)
- ATP5F1D (ATP synthase F1 subunit delta)
- PDP2 (pyruvate dehydrogenase phosphatase catalytic subunit 2)
- TNIP2 (TNFAIP3 interacting protein 2)
- PGRMC1 (progesterone receptor membrane component 1)
- PPHLN1 (periphilin 1)
- SOD1 (superoxide dismutase 1)
- FHIT (fragile histidine triad diadenosine triphosphatase)
- HPCAL1 (hippocalcin like 1)
- EPN3 (epsin 3)
- PLPP2 (phospholipid phosphatase 2)
- BORCS7 (BLOC-1 related complex subunit 7)
- FZD7 (frizzled class receptor 7)
- TMEM222 (transmembrane protein 222)
- LSM5 (LSM5 homolog, U6 small nuclear RNA and mRNA degradation associated)
- EPS15L1 (epidermal growth factor receptor pathway substrate 15 like 1)
- ATAD1 (ATPase family AAA domain containing 1)
- DCTN2 (dynactin subunit 2)
- EID2 (EP300 interacting inhibitor of differentiation 2)
- PEX19 (peroxisomal biogenesis factor 19)
- UBQLN1 (ubiquilin 1)
- ACD (ACD shelterin complex subunit and telomerase recruitment factor)
- CECR2 (CECR2 histone acetyl-lysine reader)
- IGBP1 (immunoglobulin binding protein 1)
- TOM1 (target of myb1 membrane trafficking protein)
- TPM3 (tropomyosin 3)
- YAP1 (Yes1 associated transcriptional regulator)
- TMT1A (thiol methyltransferase 1A)
- PPP1R2 (protein phosphatase 1 regulatory inhibitor subunit 2)
- TREX1 (three prime repair exonuclease 1)
- ZNF646 (zinc finger protein 646)
- MFF (mitochondrial fission factor)
- AFG1L (AFG1 like ATPase)
- CCS (copper chaperone for superoxide dismutase)
- ZNF503 (zinc finger protein 503)
- TSPAN3 (tetraspanin 3)
- STX1A (syntaxin 1A)
- PPARG (peroxisome proliferator activated receptor gamma)
- WASHC3 (WASH complex subunit 3)
- ACY1 (aminoacylase 1)
- NASP (nuclear autoantigenic sperm protein)
- REX1BD (required for excision 1-B domain containing)
- NUP62 (nucleoporin 62)
- CALM2 (calmodulin 2)
- HEBP2 (heme binding protein 2)
- CLTA (clathrin light chain A)
- BCO2 (beta-carotene oxygenase 2)
- VAV1 (vav guanine nucleotide exchange factor 1)
- BCL10 (BCL10 immune signaling adaptor)
- CFAP36 (cilia and flagella associated protein 36)
- CD2BP2 (CD2 cytoplasmic tail binding protein 2)
- MIEN1 (migration and invasion enhancer 1)
- UBXN7 (UBX domain protein 7)
- CALB2 (calbindin 2)
- RCN2 (reticulocalbin 2)
- IKBKG (inhibitor of nuclear factor kappa B kinase regulatory subunit gamma)
- ANKRD36C (ankyrin repeat domain 36C)
- PTMS (parathymosin)
- MED4 (mediator complex subunit 4)
- PRXL2A (peroxiredoxin like 2A)
- TPM2 (tropomyosin 2)
- OSTF1 (osteoclast stimulating factor 1)
- ENOX2 (ecto-NOX disulfide-thiol exchanger 2)
- MCFD2 (multiple coagulation factor deficiency 2, ER cargo receptor complex subunit)
- RAD23B (RAD23 nucleotide excision repair protein B)
- POMT2 (protein O-mannosyltransferase 2)
- IPMK (inositol polyphosphate multikinase)
- IGFBP6 (insulin like growth factor binding protein 6)
- FUBP1 (far upstream element binding protein 1)
- PROSER3 (proline and serine rich 3)
- DDT (D-dopachrome tautomerase)
- TPK1 (thiamin pyrophosphokinase 1)
- STEAP3 (STEAP3 metalloreductase)
- BCL3 (BCL3 transcription coactivator)
- FN1 (fibronectin 1)
- TYMP (thymidine phosphorylase)
- BLOC1S5 (biogenesis of lysosomal organelles complex 1 subunit 5)
- PLK2 (polo like kinase 2)
- CTSV (cathepsin V)
- NAXE (NAD(P)HX epimerase)
- SUPT7L (SPT7 like, STAGA complex subunit gamma)
- BLOC1S3 (biogenesis of lysosomal organelles complex 1 subunit 3)
- SKA3 (spindle and kinetochore associated complex subunit 3)
- KHSRP (KH-type splicing regulatory protein)
- NENF (neudesin neurotrophic factor)
- NDFIP1 (Nedd4 family interacting protein 1)
- CDC26 (cell division cycle 26)
- CD63 (CD63 molecule)
- CCDC9B (coiled-coil domain containing 9B)
- SYAP1 (synapse associated protein 1)
- EMC10 (ER membrane protein complex subunit 10)
- TTC1 (tetratricopeptide repeat domain 1)
- EPHA5 (EPH receptor A5)
- CHCHD4 (coiled-coil-helix-coiled-coil-helix domain containing 4)
- AZGP1 (alpha-2-glycoprotein 1, zinc-binding)
- UBQLN2 (ubiquilin 2)
- CALU (calumenin)
- SF3B4 (splicing factor 3b subunit 4)
- DISP1 (dispatched RND transporter family member 1)
- CDC37L1 (cell division cycle 37 like 1, HSP90 cochaperone)
- ZNF428 (zinc finger protein 428)
- PFDN4 (prefoldin subunit 4)
- ABHD2 (abhydrolase domain containing 2, acylglycerol lipase)
- RPLP1 (ribosomal protein lateral stalk subunit P1)
- BAG3 (BAG cochaperone 3)
- MPST (mercaptopyruvate sulfurtransferase)
- IFIH1 (interferon induced with helicase C domain 1)
- UBE2A (ubiquitin conjugating enzyme E2 A)
- SYN2 (synapsin II)
- SGTA (small glutamine rich tetratricopeptide repeat co-chaperone alpha)
- SIGIRR (single Ig and TIR domain containing)
- PDCD7 (programmed cell death 7)
- PARP3 (poly(ADP-ribose) polymerase family member 3)
- TMC6 (transmembrane channel like 6)
- SEMA3B (semaphorin 3B)
- ATP2C2 (ATPase secretory pathway Ca2+ transporting 2)
- MED28 (mediator complex subunit 28)
- PAK5 (p21 (RAC1) activated kinase 5)
- RABEP2 (rabaptin, RAB GTPase binding effector protein 2)
- GCSH (glycine cleavage system protein H)
- TMEM106B (transmembrane protein 106B)
- RABEP1 (rabaptin, RAB GTPase binding effector protein 1)
- PPP1R2B (PPP1R2 family member B)
- MYL6 (myosin light chain 6)
- IRGQ (immunity related GTPase Q)
- SCAMP2 (secretory carrier membrane protein 2)
- SIDT2 (SID1 transmembrane family member 2)
